Set: Methandriol
Species: Homo sapiens
Database: Enrichr library LINCS L1000 Chem Pert Consensus Sigs
Set type: genes differentially expressed after treatment with a drug or compound
Resource: https://maayanlab.cloud/sigcom-lincs/#/Download

Up-regulated or higher (244):
A2M, ABCC3, ABCC4, ACAD8, ACP2, ACSL5, ACTB, ADD3, ADGRG2, ADH1C, AHNAK, AK1, ALDH1A1, ALDH1A3, ANKRD27, ANPEP, ANXA1, APOC1, AQP8, ARF1, ASRGL1, ATP1A1, BCAT1, BDNF, BPIFA1,
BRD2, BSG, BTG1, CADM1, CAPNS1, CBR3, CD38, CD46, CD8A, CD96, CFH, CFI, CGA, CHAC1, CHI3L1, CHP1, CHST15, CHST2, CLDN10, CLIC5, CNOT3, COASY, COCH, COL1A2, COX6B1,
CPM, CPSF1, CRABP1, CREBBP, CS, CSRP2, CTSA, CXCL9, CYP24A1, DAZAP2, DCBLD2, DLK1, DLX5, DNAJA3, DOCK9, EAPP, ECE1, ECI2, EGR3, EHD3, EIF5A, EPHX1, EYA2, F3, FBXO21,
FCGR3B, FOXG1, FOXO3, FUS, FZD6, GALNT6, GANAB, GFRA1, GJA1, GMPR, GNAS, GNLY, GPD1L, GPI, GREB1, GUSB, GZMA, HEY1, HLA-DPB1, HLA-DQA1, HNRNPU, HOMER2, HPSE, HSPA1A, ID1,
IFNGR2, IGF1R, IL1R1, IRX5, ITGA10, ITM2B, ITPR2, ITPR3, KCNJ15, KCNJ2, KDM7A, KLK11, KRAS, KRT18, LGR4, LPAR1, LRRC17, LTBP1, LUM, LYN, MAL, MARCKSL1, MBOAT2, MDK, MECOM,
MED13L, MEIS2, MET, MFAP3L, MKNK2, MKRN1, MLPH, MOXD1, MSMB, MUC5B, MYO5C, NCALD, NDUFB11, NID1, NLRP2, NMU, NPIPB3, NPTX2, NR1H2, OAZ1, OGT, OLFML2A, OPLAH, OSBPL9, OXR1,
P2RX4, PAEP, PAK1, PCCA, PCMTD2, PDIA3, PIGG, PLA2G10, PLAAT4, PLPP2, PLS1, PMEPA1, POLR2I, POLR2J, PPBP, PPM1H, PRDX6, PRF1, PRKCI, PSAP, PTCH1, PTGER2, PTN, PTPRZ1, QPCT,
RAB5B, RAG1, RAP1GAP, RBP1, RCN1, RELN, RETREG3, RHOBTB1, RHOBTB3, RSRP1, RUNX1, S100A12, SAT1, SCGB2A1, SCNN1A, SEC14L1, SELENBP1, SEMA4C, SERF2, SERPINA5, SHB, SIM2, SIRT3, SLC26A2, SLC35E2B,
SLC39A8, SLC47A1, SLC7A11, SLCO1B3, SMPDL3B, SMYD2, SNX7, SORL1, SPDEF, SRPRA, STK38, SUSD4, SYT17, TARP, TFAP2C, TFPI2, TGFB3, THBS1, TIMP1, TIPARP, TM9SF3, TMC5, TNFAIP6, TPD52, TTC39A,
TUBB2B, TWIST1, TXNIP, U2AF1, UBB, UQCRB, VPS28, WDR26, WDTC1, WFDC1, XPNPEP1, YTHDF1, YWHAZ, ZBTB18, ZFAND5, ZNF160, ZNF217, ZNF264, ZNF586

Down-regulated or lower (244):
PMP22, KCTD12, CCNG2, PCP4, DST, MCM6, DPYSL2, ACKR1, FABP1, MFAP5, EVI2A, ADH1B, TAF9, CDKN2A, SERPINB5, IL6, FDX1, DDX10, RAB32, TGM2, CAMK2N1, TMEM97, CLTB, IPO13, NRCAM,
CRYAB, SPINK2, MAOA, PTS, KANK2, PPA1, TRIM22, CCNF, IGF2BP3, PLSCR4, RHOD, HEBP1, GCLM, DSG3, VCPKMT, ACTN1, MT1G, SAP30, RRM2, RRS1, GPR183, INA, UTP18, ACAT1, LRRC41,
EFEMP1, KRT6B, PTGER3, MEIS1, DNAJC6, WDR12, CENPU, OLA1, UGT2B15, CAPG, CA2, GLA, DAAM1, SH3YL1, HOXB6, RARRES1, EHD4, CRYBG1, NUSAP1, HHEX, PXDC1, L1CAM, TEX2, AKR1C2, OSBPL8,
RRP12, ACSF2, PIP, HEBP2, HMMR, TNFAIP8, HERC5, BEX1, CHGB, GRWD1, ISG15, PSMB8, ASPH, F12, SRGN, MARCKS, LYST, TYMS, AHCY, SLC1A3, WASHC4, CENPE, SLC1A1, AREG, ACYP2,
SPATS2L, IFI44L, SCPEP1, ACOT7, IGFBP3, BCHE, CSTA, MAP7, PTTG1, PALLD, FABP4, TIGAR, ARMCX1, ITGB4, PRKACB, TENT5A, IFI44, AKR1B10, IRF8, NFASC, S100A8, SPR, PLOD1, ZCCHC2, AKR1C1,
S100A9, CBX6, MX1, IFIT1, FBXL12, RTN1, TIMM9, FIS1, TPD52L2, ENOPH1, APOM, CLIC4, SELENOP, KMO, RNH1, RPA1, ID4, DKK2, CD69, TOB1, NME1, FHL1, TNFSF13, TRIM29, PCLAF,
CYB5A, MT1E, BLNK, SNX10, AHI1, ENPP2, SSBP2, DIO1, AHR, CCL19, MELK, LMO2, TSC22D2, PPP1R3C, CTPS1, DSE, CCND2, SCG2, MYC, KRT7, MT1H, EMP1, AKR1C3, IGFBP5, PLK2,
ARID5B, SPRED2, UPK3B, TGFBR3, OPTN, SERPINB2, ACSL1, KLF6, ARHGAP29, GNL2, CCNB1IP1, AKR7A2, SASH1, SNX3, ABAT, PLCB1, CES1, PGAM1, NOL11, MS4A6A, LAMP5, CALD1, NAMPT, KCNE4, NSA2,
GTPBP8, DNAJC15, SCGB2A2, SLC39A14, RAB25, DCK, COL14A1, LEPR, TLK2, CPS1, ELN, CXCL8, PCNA, HOPX, CHI3L2, FCER2, CCN3, PTGER4, SOCS2, DEPP1, SLC2A5, TMEM100, FRY, MGP, SGK1,
TCL1A, IL1RN, PON3, S100A14, PRC1, DHRS7, UVRAG, RAMP3, TDRD7, ENTPD1, ACKR3, TUBB6, CDC42, DUSP6, HACD1, PFKP, CCNB1, ALDOB, TMEM176B
